Organism: Homo sapiens
Source: Harmonizome dataset CM4AI KOLF21J CRISPRi Gene Perturbation Atlas
Set type: gene perturbation
Association: gene-gene perturbation associations by differential expression of gene A following perturbation of gene B
Measurement: gene expression by RNA-seq

Increased expression (202):
MEOX1, CEP295NL, CASP4, TWIST1, IGFL3, TSPAN1, EFCAB8, ACE2, OSBPL1A, GPR85, KRT17, MAGEB17, VXN, SIGLEC11, BRINP3, DEFB124, NOTUM, MAG, SPMIP11, NOTCH2NLB, GOLGA8K, CRH, FGD2, OCM2, CCDC116,
SLC22A11, SP7, TOP1MT, HBA2, OR2A25, GMNC, MAGED4, OASL, MAGEB3, OR1I1, GPR52, DUXB, PCDHB1, PECAM1, TLX2, TRIM74, BATF, LRG1, UNC45B, PAX7, OSR2, CASP5, GLYAT, CAMP, NANOS2,
CD14, PRR23C, AVPR2, RLBP1, SPMAP1, TUBB8B, H3C15, FREY1, CIROP, SPATA46, ANKRD40CL, PLAAT2, EEF1AKMT3, TMEM238L, H3-7, DRC5, CIMAP1A, TEKTL1, LY6S, THSD8, PRR20G, LOC124906010, TMA7B, TOMT, IRAG2,
ZNF726, BEST3, OPN4, COXFA4L3, TACR2, CCR3, KCNT1, C1QTNF9, KLRF1, MOV10L1, CCDC42, TYROBP, STMN4, SPATA31C2, MLN, IFIT1B, ADRB3, GCSAM, KL, NHLRC4, C19orf53, TAC1, HS3ST6, PHOSPHO1, PRSS55,
RAB40AL, FBXO47, SUN5, PRRX1, CTXN2, NUTM2D, DDX4, SLC7A4, AMER2, SLITRK1, SMG5, TG, MORC1, ISL2, P2RY13, HOXD9, PRM1, EMX2, SERINC4, CPA3, PCDHGA3, EHF, WNT7B, ACCSL, IGFBP1,
CLEC9A, HBE1, KCNK4, GLYATL3, FNDC1, MT1A, SPHKAP, CASQ1, ASMTL, GLOD5, METTL21C, BTBD16, TPRX1, FGF6, NR4A3, BOLA2, STAP1, GOLGA8O, IL18R1, TDG, HAND1, SLC36A3, CACNG3, NLRP3, IL17F,
B4GALNT2, OR56B1, COL22A1, CHAD, CD80, CD8A, RETN, TRIM7, LRRC31, IFNE, TGM3, SERPINB8, KCNK16, CDCP2, ABCD2, DBX2, CACNG7, ADAMTS19, SLC10A6, PLPBP, RIMKLA, MAP2, SEMA4F, DSG1, SLC22A7,
GPRC6A, GALR3, SIAH2, MISO1, LEKR1, SIM2, HSD17B14, SBSN, NBDY, OTX2, ZBTB24, FYTTD1, TPD52L1, GALNT12, TMEM102, SYCE1L, SPATC1, CASK, PHETA2, NPAS2, GRID1, LDHA, VWA8, KLHDC10, ARHGEF33,
PLXND1, RAB5C

Decreased expression (89):
- PROKR1 (prokineticin receptor 1)
- C1QTNF1 (C1q and TNF related 1)
- VWF (von Willebrand factor)
- NKPD1 (NTPase KAP family P-loop domain containing 1)
- DQX1 (DEAQ-box RNA dependent ATPase 1)
- MYOT (myotilin)
- NACA2 (nascent polypeptide associated complex subunit alpha 2)
- NHLRC1 (NHL repeat containing E3 ubiquitin protein ligase 1)
- XKR6 (XK related 6)
- ADAT3 (adenosine deaminase tRNA specific 3)
- SRL (sarcalumenin)
- HIGD1C (HIG1 hypoxia inducible domain family member 1C)
- SGCG (sarcoglycan gamma)
- SSTR5 (somatostatin receptor 5)
- LGI1 (leucine rich glioma inactivated 1)
- PTGER3 (prostaglandin E receptor 3)
- KCNRG (potassium channel regulator)
- FAM167B (family with sequence similarity 167 member B)
- SLC2A5 (solute carrier family 2 member 5)
- H3-5 (H3.5 histone)
- PDCL (phosducin like)
- VSIR (V-set immunoregulatory receptor)
- VGF (VGF nerve growth factor inducible)
- SAPCD1 (suppressor APC domain containing 1)
- BHMT (betaine--homocysteine S-methyltransferase)
- SLC6A20 (solute carrier family 6 member 20)
- VN1R1 (vomeronasal 1 receptor 1)
- SAMD7 (sterile alpha motif domain containing 7)
- ISLR (immunoglobulin superfamily containing leucine rich repeat)
- MAD2L2 (mitotic arrest deficient 2 like 2)
- LRRC24 (leucine rich repeat containing 24)
- NR5A1 (nuclear receptor subfamily 5 group A member 1)
- IL19 (interleukin 19)
- RP1L1 (RP1 like 1)
- PRKX (protein kinase cAMP-dependent X-linked catalytic subunit)
- GPR183 (G protein-coupled receptor 183)
- ABCC9 (ATP binding cassette subfamily C member 9)
- DOK1 (docking protein 1)
- FNDC11 (fibronectin type III domain containing 11)
- CRYGB (crystallin gamma B)
- MOXD1 (monooxygenase DBH like 1)
- YIPF1 (Yip1 domain family member 1)
- SOX9 (SRY-box transcription factor 9)
- IFIH1 (interferon induced with helicase C domain 1)
- DRD3 (dopamine receptor D3)
- TNN (tenascin N)
- ACADM (acyl-CoA dehydrogenase medium chain)
- SLC45A1 (solute carrier family 45 member 1)
- SPINK5 (serine peptidase inhibitor Kazal type 5)
- RAF1 (Raf-1 proto-oncogene, serine/threonine kinase)
- SUB1 (SUB1 regulator of transcription)
- ESYT2 (extended synaptotagmin 2)
- POLH (DNA polymerase eta)
- ATP1B3 (ATPase Na+/K+ transporting subunit beta 3)
- CD200 (CD200 molecule)
- PIK3R3 (phosphoinositide-3-kinase regulatory subunit 3)
- TOE1 (target of EGR1, exonuclease)
- TRAM1 (translocation associated membrane protein 1)
- SLC36A1 (solute carrier family 36 member 1)
- NRN1L (neuritin 1 like)
- AGBL1 (AGBL carboxypeptidase 1)
- AQP5 (aquaporin 5)
- USE1 (unconventional SNARE in the ER 1)
- FCSK (fucose kinase)
- STXBP2 (syntaxin binding protein 2)
- SV2C (synaptic vesicle glycoprotein 2C)
- FLRT3 (fibronectin leucine rich transmembrane protein 3)
- HERC5 (HECT and RLD domain containing E3 ubiquitin protein ligase 5)
- EFNA2 (ephrin A2)
- RPAP3 (RNA polymerase II associated protein 3)
- SH2B1 (SH2B adaptor protein 1)
- PDXP (pyridoxal phosphatase)
- CRYGS (crystallin gamma S)
- DRC4 (dynein regulatory complex subunit 4)
- AVL9 (AVL9 cell migration associated)
- DDX46 (DEAD-box helicase 46)
- DPEP3 (dipeptidase 3)
- CHAC1 (ChaC glutathione specific gamma-glutamylcyclotransferase 1)
- CASKIN2 (CASK interacting protein 2)
- SH3BP5 (SH3 domain binding protein 5)
- SULT4A1 (sulfotransferase family 4A member 1)
- LHFPL1 (LHFPL tetraspan subfamily member 1)
- H4C2 (H4 clustered histone 2)
- ZNF652 (zinc finger protein 652)
- RWDD1 (RWD domain containing 1)
- PDK3 (pyruvate dehydrogenase kinase 3)
- GRK6 (G protein-coupled receptor kinase 6)
- JMJD4 (jumonji domain containing 4)
- NIPSNAP3A (nipsnap homolog 3A)

Set: BMAL1
